HOXA10 KO MOUSE GSE6439 CREEDSID GENE 1535 DOWN
Mus musculus (genes given as human orthologs), ChEA3 benchmark signatures

Content: genes that go down after a single transcription factor is knocked out, knocked down or overexpressed (GEO study)

Genes (202):
ABCC2, ABHD5, ACSL1, ACTA1, ACTN2, ADAM12, ADRB2, ANKRD13C, APC2, ARF4, ART3, BID, C1QBP, C1QTNF3, CACNA1E, CCKAR, CCR3, CD302, CDH1, CDO1, CFD, CHPT1, CIDEC, CLGN, COG6,
COL15A1, CSF2RB, CUTA, CXCL14, DAO, DCUN1D2, DEFA1, DIO2, DMPK, EEF1B2, EFHD1, EID1, EIF4A2, EIF4G3, ENDOG, EPHX2, EPOR, ESYT1, FAM162A, FMO1, FMO3, FN1, FST, FSTL1, FXYD7,
GABRG2, GJA1, GLUL, GNA13, GNPTG, GPR19, GPX1, GZMA, H2BC1, H2BC4, HABP2, HCN1, HOPX, HOXA10, HOXA11, HOXA9, HOXB1, HOXC4, HOXC5, HP, HS3ST1, HSPH1, HTATIP2, HTRA1, HYPK,
ICMT, IGFBP7, IL13, IL2RG, IMMP1L, INHBB, ITIH1, ITM2A, IVNS1ABP, JAK2, KCNA7, KCNAB1, KCTD12, KRT16, KRTAP5-4, KRTAP6-2, LIN7B, LIPA, LTA, LUM, LY86, MAP3K6, MAP4K2, MARK4, MC5R,
MED22, MED23, MEOX1, MESP1, MEST, MORC4, MPC2, MRPL42, MRPL55, MST1, MSTN, NCOA2, NDFIP2, NFE2, NPTX1, NR4A1, NSG2, OPN1MW, OPRD1, ORM1, PACRG, PAPOLB, PBX2, PCDH12, PCSK7,
PDIA3, PDLIM3, PECAM1, PFN2, PHF12, PHOX2A, PHOX2B, PKDCC, PLA2G2A, PLA2R1, PLAC8, PLAU, PRMT3, PRSS12, PRXL2A, PSPC1, PTGER3, PTGER4, PTGES, PTHLH, RBP2, RBPJ, RELN, REV3L, RORA,
RPS25, S100B, SEL1L2, SELP, SEMA3F, SEMA5A, SGIP1, SHKBP1, SLC12A5, SLC1A2, SLC39A8, SLC4A1, SLC6A15, SMAD3, SMOC2, SNCB, SOX5, SPRR3, SRGAP2, STC1, STMN2, SULT1D1P, SUV39H2, SYN2, TACR2,
TAL1, TBC1D15, TBXA2R, TEK, TFF2, TIMM8B, TIPARP, TNNI3, TRIM11, TSPAN5, TUB, TUBG2, UBD, UBLCP1, UPK2, USP25, VCAN, VEGFA, VPS37B, WIPF1, WNT1, WNT11, WNT6, XCL1, XPO1,
ZBTB16, ZXDB
